Screen: Cell-essential genes in GSC-0827
Species: Homo sapiens
Database: BioGRID ORCS
Description: This data set contains 3 ambiguous gene names and 75 unknown genes that were not loaded into ORCS.
Cells: GSC-0827 (Glioblastoma Cell Line)
Setup: Timecourse, 23 Days
Phenotype: cell proliferation
Library: GECKO (CRISPRn, knockout, Cas9)
Format: Pool, negative selection
Genes scored: 18076
Analysis: BAGEL
Hit criterion: Score.1 (Bayes Factor) > 3.0
Study: Toledo CM (2015), PMID 26673326

Hits (1243):
PTPMT1, NUP93, EIF6, SNRNP200, HEATR1, RRM2, NAA30, FARSB, TBP, ANAPC4, YARS2, EEF2, PRPF38B, ATP6V0C, SMC1A, PSMB4, POLR2L, GTF3C1, CTU1, BSG, CSTF3, NLE1, RRP9, DBR1, COPB1,
DDX42, ARL2, PSMB2, PCNA, TIMM29, POLR3A, DNAJA3, LSM4, LAS1L, DARS1, TSEN54, SNRNP27, SF1, DUSP12, EIF2B4, SNAPC2, WDR74, ORC6, ARMC7, HDAC3, ACTL6A, RBM17, DMAP1, SOD1, MCM2,
MDN1, HARS1, EIF2S1, FASN, NELFB, HNRNPU, YARS1, MTOR, UFD1, WARS1, POLR3H, THAP1, TRA2B, CRCP, RBX1, CENPF, POLR3B, RPL7A, ALG2, UBE2G2, LSM2, TOE1, STAG2, DTYMK, HJURP,
ACBD6, VPS25, PRMT5, RPL9, LSM11, MRPL47, TUBGCP4, YJU2, RPL10, COASY, PRPF38A, PSMA6, ANKRD49, NOP14, POLR1E, SARS1, AURKA, PPP1R8, EXOSC8, DHX8, ELL, RPS11, CENATAC, ATP5ME, GINS3,
CEBPZ, ANKLE2, ELP5, CENPM, SNRNP25, MRPL20, DHX9, TADA1, NUTF2, TUBG1, REV3L, WDR55, INTS15, PSMG3, UTP4, HAUS5, EPN3, NSL1, BTAF1, PSMG4, SART3, GAPDH, PPAN, NOP58, MRPL53,
SNRNP70, LSG1, TSEN34, PFN1, LENG8, TXNDC17, TAF9, PDCD2, HCFC1, PRIM1, DCLRE1B, MDM2, RFT1, HAUS3, RPLP0, RBBP5, SPC24, CTDP1, MED16, UBE2M, SNAPC4, XRN1, KANSL2, POLR1B, SF3B2,
PFDN2, LAMTOR2, RPL32, RTTN, YY1, MYBL2, PRPF19, PRPF6, PFDN6, UTP14A, IPO9, TICRR, PRMT1, DDX27, NOC4L, RPS28, LTO1, GEMIN5, MOCS3, MED11, ZBTB17, POLR2I, CDC20, DDX56, GUK1,
PMF1, RBBP6, GTF2A2, RTP5, CHP1, CWC25, RPS13, CNOT9, REG1A, POLR2D, RPS18, AIRIM, SYNGR3, RTRAF, WDR24, GGPS1, POLR1H, CIAO2B, ATP5F1B, DECR2, HSD17B10, ZBTB7A, HSPA8, TAF1C, SLC25A5,
H3-3B, XAB2, RPL28, CTNNBL1, GRPEL1, ASPM, RFC5, ZNHIT6, CAPZB, ATP6V1A, MTG1, TEFM, LETM1, ARCN1, RPS5, COP1, DRAP1, EIF5B, RILP, ALDOA, PIGL, SRP54, NRF1, NAA15, PPWD1,
CTAG2, MARS2, NPLOC4, BLTP2, TFAM, TAF12, LONP1, TBCA, COPA, ZPR1, TUT1, PMPCA, POLRMT, PLEKHJ1, LRR1, PDCD7, NOP2, SMC2, TSR1, MRPL12, POP7, BGLAP, CCNK, TUBE1, TRAPPC4,
TERF2, GTF2H3, POLR3K, PARN, TAMM41, NOPCHAP1, MED14, VARS2, SRSF1, OSBP, CIMAP1B, RPLP2, EEF1A1, WDR25, TSG101, DLG5, ATR, CFAP298, NUDCD3, HYOU1, NOC2L, ARIH1, DHX33, BRF1, DDB1,
CDC23, TP53RK, NBAS, LSM6, PPCDC, PLPP4, SRRM1, BUB3, ANAPC5, DHDDS, NIP7, MARK1, DDX1, COA7, RTEL1, RMI1, MED26, NR2C2AP, XPO5, TRIB2, RPS3, CPSF4, PPP4C, CDCA5, ERCC2,
CTU2, RPE, PPA2, IMP4, PPRC1, DNM2, SNRPD1, RPL35A, DCTN5, NHP2, ZNF207, RAN, KIF2A, GPN2, OVCA2, KRI1, NOL12, TINF2, RABGGTB, UBE2H, EIF3H, CIRBP, PSMB7, PPIE, RAB40C,
MRPL16, RPA2, GNL2, GNL3L, SPATA33, CAB39, YEATS4, RPL23, NSA2, CENPI, SYT6, CPOX, SIK3, CPAP, VTA1, DRC4, RPS9, NFYC, PHB2, HDAC2, PLK4, RACK1, INTS10, MYH9, ATP6AP1,
SRSF10, DHX36, RPS15A, SNRPF, RPS19, CDAN1, RPL26, LARS1, PKMYT1, MCM6, SFSWAP, PDCD11, MRPL9, TCP1, REN, FARSA, NDOR1, MED20, RHBDF1, IER3IP1, GTF2B, DMRT3, EXOSC1, GET4, NKAIN4,
ELAC2, RPL8, GDF1, LIN54, CCT3, EIF2B5, PCBP1, POLE2, EIF3B, THAP12, PGS1, SERAC1, NARS1, ZMAT2, HMGCS1, PRPF39, DCAF12, RNF14, KIF4A, NFRKB, STK39, PMVK, SPTSSA, CENPC, SMG7,
RPP21, RBMX, NDUFA13, SNF8, GEMIN4, NR2C2, TEN1, CHMP6, POLE3, RPL13A, SH3BP5L, POLR2E, DNAJA1, PCF11, PSME3, HSD17B7, PRRC2A, GID8, POLR3E, THOC7, SRCAP, RPAIN, RPS6, RPP38, NSMCE3,
PSMA4, ASH2L, RPL19, CENPE, PPP1R7, ONECUT3, SLC25A26, OSBPL7, SAE1, RIOK1, ASF1A, RSL1D1, IPO13, ANKRD52, TFPT, RNASEH2C, IPO4, EXOSC10, GPN3, UTP25, GPATCH1, GFM1, TMEM258, CDC26, RBM14,
MAX, NAIF1, DDX59, KPNB1, GAGE2A, SMU1, EXOC3-AS1, SRSF3, ADO, FSAF1, CCT8, ELOB, NUP160, ARL17A, CENPW, MTG2, KDM4B, USP5, USPL1, MRPL23, ZBTB33, VARS1, SRSF7, C1D, NOL10,
SFPQ, PAK2, TMEM95, CMPK1, PHLDA2, OGFOD2, GET3, BRIP1, GSDMA, PSMD1, GPATCH4, RPS26, U2AF1, SALL1, MATR3, ZNF185, RAD21, CDK9, SCNN1D, CRNKL1, H2AX, PKN3, NOL8, PPP2R1A, NUDT21,
MRPS2, BCAS2, EGR1, NDUFB10, HTATSF1, PIK3C3, TSPAN6, ZRSR2, MIS18A, AARS2, UBE2N, BARD1, AFG2A, HAUS8, SLC7A6OS, ICE2, TPI1, FBL, DDX46, EIF5, MTRNR2L3, CLK3, SGF29, SPDL1, SLC33A1,
CNIH4, RERE, ARID3C, ANAPC11, LILRA6, RRP1, DDX18, MTMR4, RP11-24B21.1, MAT2A, SSRP1, FNTB, METTL16, IFIT5, NUMA1, NABP2, CLPP, GMPPB, RPS27A, BUD31, DNAH10, SSX1, POTEG, CREB1, NFYB,
UBA52, RC3H1, MRPL57, SMCO1, RPL30, QPRT, E4F1, SRRT, PSMA2, DCAKD, ROMO1, BRD4, EEFSEC, FAAP100, ANKLE1, GLP2R, TPX2, ARMC1, RPS8, LRGUK, ARMCX5, TOP1MT, AASDHPPT, ENTREP1, HSCB,
MRPS14, MIMS1, MRPS24, CERS5, ARID5B, CDCP2, NAPA, PPP1R35, CENPA, COG4, LSM3, MAP1A, ATP6V1C1, CDC7, CABIN1, CCSAP, DCTN4, CIAO1, SMG5, SF3B4, PRMT9, FADS6, RNF20, MRPS35, CAMKMT,
PHF5A, TXN, NUP153, TERF2IP, PSMD8, TPT1, EIF3D, JMJD8, MED22, PPP2CA, ACBD3, PHAX, SNU13, DR1, ERCC6L, H1-2, IST1, P4HB, CASQ1, LAMB3, MESP2, SCUBE3, TUSC1, TBL3, AC008073.5,
CUL3, ZNF257, MRPS16, ELSPBP1, TARS1, RANGAP1, CIART, PRKCI, SLC25A3, EXOSC2, NUP88, RPL36, PTPN23, CMTM3, TBCC, URB1, SP6, RNF168, TRAPPC11, PITPNA, ARGLU1, LPAR6, SETD9, FCF1, WDR18,
PKD1, EEPD1, POLR2H, PTAR1, RPL14, RPL12, RFC2, NAT10, IMP3, RABL2A, SCO1, UQCRFS1, EIF1AX, MCPH1, ASF1B, HUS1, PYROXD2, PGD, AUNIP, SNTA1, LIG4, CTCF, PGGT1B, SBDS, EPHB6,
ATP6V0B, LRTM2, SELENOV, RPS4X, NUTM2D, ADPRS, SLC34A3, HERC2, TLE1, XYLT1, DPAGT1, RPA1, RPL15, RPP30, IFT57, PRELID3B, FKBP10, WDR90, CCNG1, SMC5, PPIAL4G, CDS2, SPATA2L, PPIB, MDM4,
DOT1L, NDC1, TRNT1, HAUS1, TTC27, CISD3, ARID5A, MAD2L1, JUNB, UVSSA, P2RY11, ATL2, RRM1, NCAPD3, IARS2, NPW, NMD3, CHORDC1, SUPT6H, HID1, CBX4, METTL23, PDS5A, C16orf78, RNPEP,
FBXO42, APOO, CEBPA, KBTBD2, RSL24D1, EVI5, ABT1, NOB1, DIMT1, TUBGCP2, RFC4, PDXDC1, SPMIP4, POLR1F, DNAJC22, MAK16, CLDN3, EFL1, MRTO4, NCBP1, ZBTB45, PPP1CB, MEAF6, NANP, COX5A,
GPATCH3, YTHDF1, PPP1R11, DDX39B, LRWD1, SS18L2, SKIC8, ALG11, ZNF737, UROD, TRMT61A, DHX15, ATXN7L2, DNAJC7, MEGF6, POP5, PURA, HSPA14, BRF2, KCNK12, FAM219B, ABRAXAS1, CYP27B1, BRAP, CUL2,
IPO7, PTCD2, NCAPH, TKT, CHMP2A, C2orf68, MRPL36, KNTC1, ZNF367, SF3B5, DIDO1, CDC6, KRTAP2-3, MRPS21, HAUS4, FH, TXNL4A, H3C13, CDC16, EIF1, EXOSC6, RPL39, FOS, HMGCR, THAP4,
PSMB5, KDM3B, KDM2A, TMUB1, NKAP, COPE, ZNF580, TOP3A, PCNX1, TTC7B, MRPS12, RPS14, AAMP, NUDT16L1, ZNF431, PSMA7, GPR50, ABI2, DNPEP, MBD6, GET1, FANCE, EIF2B1, ATP2A2, KRTAP1-5,
VPS13D, POLR2M, TRIAP1, OSER1, CSTF1, PSMB3, LPO, EIF4A3, DYNLL1, KIF2C, SACK1E, ITGB7, ARMC6, DET1, DUSP13B, H2BC14, SSR4, ACLY, NFE2L1, SWSAP1, GLRA4, RNF166, MRPL55, MRPS23, CAV3,
DNAJC11, TCHP, BRD9, PMS2, SLC4A1AP, SAFB, ACIN1, ELAC1, SSU72, NSMCE1, CCNA2, COPB2, SMDT1, ZMIZ1, TOMM40, SYF2, TSPYL6, NUP42, IL13RA2, PPM1D, UBE2W, ANKRD39, HAPSTR1, NDUFB2, KRT1,
CREB3, TUBGCP3, PDCL3, DNAAF1, DDX23, COPZ1, RSRC2, EXOSC5, RTL5, DOCK10, SNRNP35, RPL37A, MMP23B, BUB1B, UFC1, UBASH3B, GPALPP1, NIFK, TRNAU1AP, SPCS1, HMGN2, PTTG1, SQLE, PAQR6, MAEA,
MICALL2, HDC, HAGH, NPR1, TCOF1, FURIN, CATSPERD, BNIPL, SEC14L5, MACC1, CHTF18, TXK, PDRG1, FITM2, PITPNB, CDC42BPB, THY1, HSP90AB1, EVA1B, LRIT2, STRADA, PRAMEF11, CTC1, MRPL17, NAT9,
RACGAP1, PHYKPL, RPA3, SMIM3, RIOK2, ARHGDIG, ICOS, ZMYND10, TELO2, GNMT, MCM3AP, STEEP1, ZNF689, FBXO36, WBP4, KANK4, SPATA3, RMP64, DBNDD1, RCC1, NDUFAF6, SYCE2, ADAMTS5, SMARCD2, RAB21,
ZNF446, SF3A2, REDIC1, TIMMDC1, CYTH3, DTX1, OR10AD1, RBMX2, PCID2, BICRA, POLR3C, AKT1, ATP6AP2, BBLN, KCND2, ATF6, DNAJA2, SYT14, TMEM102, CENPN, H2AC12, ARHGEF15, MORC4, TIGD2, CIP2A,
RFXAP, QRICH2, TEDC1, CDCA8, NSUN4, NDP, OR7A17, DHX58, APBA3, WDR83, NAP1L1, H2BC17, WDR70, TTC4, METTL3, FUT9, IRS2, ESS2, TMEM267, NHEJ1, KRT15, GEN1, RHNO1, ANGEL1, USP39,
DHCR24, UNG, SELE, SOD2, TBCE, SRSF2, TNFRSF10B, MYL11, EIF3K, DIS3, CCDC102A, SYVN1, MGRN1, PSMD7, SLC25A33, PHB1, THOC1, RER1, ACO2, SRSF11, RNPS1, EMILIN2, DHX35, WDR83OS, ASIC2,
UBE2C, CEP295, MRC1, SNRPD3, RAX2, ATMIN, CKMT2, KLF2, SEC61A1, SLC13A4, TPH1, CASTOR3P, UQCRQ, SELPLG, EIF2S2, COPS3, CAB39L, NDUFA10, TCEAL3, RBM12, ADAMTS6, LAMTOR1, PELO, PEF1, TTC36,
RNF4, CDKN2A, ZNF652, RANBP9, POLD1, RGS10, E2F4, KIF5B, CAPS, CORO1A, GADD45B, FOXD4L5, CENPX, WNT5B, NKX6-1, RFTN2, ZNF563, SLC33A2, NKX2-2, EXOSC7, ASB1, SPTLC1, GPS2, ALOX12B, BLOC1S2,
TRMT112, KNL1, WDR45B, SDAD1, TMPRSS9, SENP2, ZG16B, OSGEP, ZNF511, PSMB1, ZBTB14, MRPS18A, STAC3, UNCX, TPK1, PYCR1, PTBP1, RPL37, PES1, MED29, DYNC1H1, MED31, FKBPL, MTREX, LEO1,
FDXACB1, ZFC3H1, GALC, ZNF860, NUBP2, POLR1C, RNASEH2A, POLR1A, MRGBP, PDAP1, PCNT, PARP4, ZMYM3, CCDC86, BAP1, CTD-3193O13.2, ZNF500, PTCD1, RFX8, OR52J3, H2AZ1, IPO11, GBF1, TUBGCP6, OLFML2B,
CXorf38, BCCIP, EPS15, CLTB, RPAP3, TEX55, ALG13, LRRC37A3, TRAPPC3, KCTD3, TAF5L, CBLL1, DKK1, CCDC77, BEGAIN, PLPP2, TSLIG1, NOP16, ZW10, CT62, GIMAP1, PREX2, CSNK1A1, CTBP1, CCR10,
LORICRIN, IK, NFS1, OR4F5, RNF128, AQR, NAA10, TRIM37, TMEM192, OXLD1, C2CD4C, ZNF346, TEX13B, TRIM68, DPP9, KCNE4, GTF3C6, PAQR3, PIEZO1, MEIS1, HRH3, VEZF1, DDX51, MRPS26, UMPS,
NUP58, UCHL5, TOP2A, HAPLN2, DDX19A, ATP2B3, PIBF1, CCDC137, DHX38, ARID2, NACA, EBNA1BP2, BCL2L2, STRIP1, TRAIP, C1QTNF9, RAB9A, C1QBP, ANXA5, COG3, GBA1, AP2A2, RP11-694I15.6, DPH3, EFTUD2,
UPF1, TSEN2, PRR18, KCNIP3, MED23, CWC22, AGAP5, MLST8, DICER1, MTUS2, NDUFS7, AACS, NDUFAB1, FAM76B, LENG1, POLD3, ZNF292, YIF1A, CPSF1, MT1A, MTCL3, BBS12, ERAP2, STOML2, NDE1,
CLTC, GADD45GIP1, ABR, RAB10, DDX41, ATP6V1G1, OVGP1, VPS51, CINP, LCE2D, ARNT2, WDR54, UQCRH, PSENEN, MTTP, TIPE1, PSMA3, SF3B1
